Gene set: BRD-K88378636_withaferin-a_MCF7_3_h_1.11_um
Species: Homo sapiens
Database: Harmonizome dataset LINCS L1000 CMAP Signatures of Differentially Expressed Genes for Small Molecules
Set type: small molecule perturbation
Association: gene-small molecule associations by differential expression of gene following small molecule perturbation
Measurement: gene expression by L1000 assay

Increased expression (30):
- 1060P11.3
- CD55 (CD55 molecule (Cromer blood group))
- CHI3L1 (chitinase 3 like 1)
- COL9A3 (collagen type IX alpha 3 chain)
- DHRS2 (dehydrogenase/reductase 2)
- DLK1 (delta like non-canonical Notch ligand 1)
- DNAJB1 (DnaJ heat shock protein family (Hsp40) member B1)
- EGR1 (early growth response 1)
- EGR3 (early growth response 3)
- EPCAM (epithelial cell adhesion molecule)
- ETV5 (ETS variant transcription factor 5)
- FCGBP (Fc gamma binding protein)
- FTH1 (ferritin heavy chain 1)
- HMOX1 (heme oxygenase 1)
- HOXC6 (homeobox C6)
- HSPA1A (heat shock protein family A (Hsp70) member 1A)
- HSPA6 (heat shock protein family A (Hsp70) member 6)
- IER2 (immediate early response 2)
- IKZF1 (IKAROS family zinc finger 1)
- JUN (Jun proto-oncogene, AP-1 transcription factor subunit)
- PDPN (podoplanin)
- PKIA (cAMP-dependent protein kinase inhibitor alpha)
- PLSCR3 (phospholipid scramblase 3)
- PON3 (paraoxonase 3)
- RRAS2 (RAS related 2)
- SCG5 (secretogranin V)
- SERPINA1 (serpin family A member 1)
- SGCB (sarcoglycan beta)
- SRPX (sushi repeat containing protein X-linked)
- XIST (X inactive specific transcript)

Decreased expression (37):
- ACKR3 (atypical chemokine receptor 3)
- BTBD3 (BTB domain containing 3)
- CEACAM6 (CEA cell adhesion molecule 6)
- CST1 (cystatin SN)
- CXCL5 (C-X-C motif chemokine ligand 5)
- CXCL8 (C-X-C motif chemokine ligand 8)
- DDX3Y (DEAD-box helicase 3 Y-linked)
- EIF1AY (eukaryotic translation initiation factor 1A Y-linked)
- EREG (epiregulin)
- FERMT1 (FERM domain containing kindlin 1)
- FIS1 (fission, mitochondrial 1)
- HLA-DQB1 (major histocompatibility complex, class II, DQ beta 1)
- HP (haptoglobin)
- IL1RN (interleukin 1 receptor antagonist)
- KDM5D (lysine demethylase 5D)
- KRT13 (keratin 13)
- KRT17 (keratin 17)
- KRT23 (keratin 23)
- KRT6A (keratin 6A)
- MSMO1 (methylsterol monooxygenase 1)
- MYH11 (myosin heavy chain 11)
- PI3 (peptidase inhibitor 3)
- PLAGL1 (PLAG1 like zinc finger 1)
- PSMB8 (proteasome 20S subunit beta 8)
- RPS4Y1 (ribosomal protein S4 Y-linked 1)
- S100A2 (S100 calcium binding protein A2)
- S100A7 (S100 calcium binding protein A7)
- SERPINB3 (serpin family B member 3)
- SLC26A2 (solute carrier family 26 member 2)
- SOX4 (SRY-box transcription factor 4)
- SPRR1A (small proline rich protein 1A)
- SPRR1B (small proline rich protein 1B)
- SPRR3 (small proline rich protein 3)
- SYT1 (synaptotagmin 1)
- TMEM45A (transmembrane protein 45A)
- TMEM47 (transmembrane protein 47)
- TSPAN1 (tetraspanin 1)
